Organism: Mus musculus
Source: Enrichr library RNAseq Automatic GEO Signatures Mouse
Set type: genes differentially expressed between conditions of a GEO RNA-seq study

Up-regulated or higher (250):
Klhdc4, Lsp1, Col4a1, GM20388, Twnk, Efnb1, Ide, Tmsb10, Pgam1, Fsaf1, Irs2, Actr1a, Gjb3, Taf5l, Gm14494, Gatad2a, Grem2, Rasa3, Exoc8, Rhob, 2310022B05Rik, Map1lc3b, Asns, Afg3l1, Fkbp4,
Sox11, Tbx20, Itga3, St3gal5, S1pr3, Col1a2, Cxcl12, Eif3f, Kcnf1, Scd2, Fdps, Fam131b, Impact, Gm7536, Rcn3, Irx2, Pdlim7, Ak3, Nop2, Eya1, Dchs1, Slf2, Pag1, Rcl1, Mical2,
Ccn2, Fras1, Irx1, Eya4, Nolc1, Dhcr24, Prkg2, Mbtps1, Hif1an, Hsp90ab1, Nectin2, Ddah1, Fkbp9, Scd1, Lsm4, Ilk, Arhgef18, Ddb1, Actb, Npm3, Fbn2, Cox15, Hmgcs1, Flnc, Wdr6,
Plat, Ucp2, Col4a4, Zfp869, Fkbp1a, Kif11, Fgf5, Sbf2, Traf7, Pcdh9, Serbp1, Acta2, Hs6st2, Golm2, Ctxn1, Bcar1, Msln, Col4a3, Tuba1a, Aldh1l2, Vdac3, Tomm20, Memo1, Dstn, Egln1,
Asah1, Arhgap19, Ddah2, Tmem132a, Gsr, Nid2, Pum3, Sipa1l2, Vgll3, Slc7a5, Galnt2, Tle4, Elovl6, Bcl2l13, Dbn1, Snx7, Nr2f6, Cgn, Zc3h18, Nup133, Wnt5a, Pdlim1, Tnks2, Slc25a4, Thbs1,
Actg1, Tcf25, Aprt, Plk2, Nes, Fads2, Msmo1, Cyp51, Gm12918, Slc25a28, Itgb1, C1ql3, Tbx15, Hmgb2, Meox2, Mfap3l, Basp1, Bcat1, Cald1, Rpl13, Gpr176, Pwwp3b, Pprc1, Ipo7, Gpc4,
Chmp1a, Gypc, Celf2, Gli2, Ccnd2, Anxa6, Fbln2, Gnpat, Cfl1, Dnmbp, Minpp1, Akap12, Cog2, Ccn4, Tagln, Tnfaip3, Ulbp1, Dock8, Zdhhc7, Urb2, Arsj, Isyna1, Flt1, Igf2, Dtx4,
Pkp2, Cdt1, Creb3l1, Hoxb9, Ttc13, Cgnl1, Ap1m1, Ankrd1, Tpm4, Gm15427, Cd24a, En1, Cspg4, Pard3, Runx1t1, Cox4i1, Cdr2, Igfbp7, Arhgef10, Cdc42ep3, Srf, Cnn2, Ccn1, Ermp1, Bend4,
Mycl, Edn1, Adam19, Dkk3, Tubb2a, Lrrc15, Mcam, Rpl18a, Mlf2, Ndufb8, Atad1, Rhou, Tmeff1, Col7a1, Nexn, Bgn, Mvd, Cdc16, Fhl1, Idi1, Ash2l, Tarbp1, Ctsz, Dennd5a, Dysf,
Btaf1, Mpg, Tmem47, Mical1, Galnt17, Spg7, Plin2, Got1, Sema3a, Erlin1, Usp10, Ezr, Rrp8, Tsnax, Syt11, Abcb10, Chuk, Nrp1, Ctu2, Eef1g, Mthfd2, Chst11, Spp1, Adcyap1r1, Ptprk

Down-regulated or lower (250):
Kif26b, Mt1, Rab32, Txnip, Abca1, Slco4a1, Fxyd5, Tmem176a, Hivep2, Rufy1, Aspn, Bmp6, Dkk2, Ahr, Ifitm3, Rigi, Ankrd6, Efemp1, Scube3, Adamts7, Pam, Flrt2, Lgals3bp, Spred1, Osbpl6,
Sim2, Rgl1, Ccn3, Nfatc4, Col12a1, Lmo7, Homer2, Septin9, Gcnt1, Fbn1, Inpp4b, Cyb5r3, Fzd7, Glis1, Clmp, Cmah, Col3a1, Ereg, Tafa5, Cd276, Mafg, Pde1a, Ltbp2, Omd, Rnf24,
Oaf, Pcdhgb5, Ahnak2, Mxra8, Slc16a13, Elk3, Kdm7a, Miga1, Rap2b, Tnfaip2, Ndrg1, Trib2, Adamts2, Tmem181a, Slc30a4, Ass1, F2r, Slc16a9, Hexa, Abr, Col6a1, Avpr1a, Uaca, Rai14, Glipr1,
Slc48a1, Endod1, Spry2, Fndc3a, Nav2, Epha3, Grem1, Ramp3, Smarcc2, Ogn, Timp2, Npc2, Pakap, Cdkn1a, Sgk1, Msx1, Sema6d, Mras, Plpp3, Uap1l1, Jup, Abhd2, Fst, Nr2f1, Arrdc3,
Jag1, Matn2, Atp2b1, Clip4, Ifi203, Gpc1, Ptgs1, Kctd15, Sned1, Man1c1, Ccl2, Timp3, Tpbg, Igfbp6, Ackr3, Sirpa, Vasn, Ctnnal1, Trim56, Slc5a3, Bcl6b, Osbpl8, Lancl3, Pbx1, Ntn1,
Nid1, Sema3f, Tspan11, Fgf10, Ipmk, Itgb7, Cnnm1, St3gal6, Ptk2b, Mboat1, Lrp1, Irx3, Sorbs3, Svip, Nsg1, Plcb1, Adgrl3, Rsbn1, Plaur, Thbs3, Grb10, Thbd, Igsf10, Pttg1ip, Sipa1l1,
Cemip, Cask, Anxa8, Bcr, Ank, Mmp2, Dynap, Ankrd28, Col6a2, Asap2, Cadm1, Hacd4, Thbs2, Trim25, Wbp2, Tgfbi, Aqp1, Notum, Tns1, Pdgfra, Il1rl1, Il1r1, Sema5a, Lama4, Tmem176b,
Trim47, C1qtnf1, Nfe2l2, Syt7, Ern1, Cflar, Slc1a3, Igfbp3, Grn, Ephx1, Igfbp5, Abca7, Emilin1, Sall3, Pcdh7, Nqo1, Eda2r, Hip1r, Mmp3, Mecom, Fzd5, Os9, Man1a, H1f0, Angpt1,
Flrt3, Abtb3, Stmn2, Orai2, Col18a1, Lhx6, Adamts9, Aldh2, Eml1, Prrx1, Neto2, Fam110c, Itgbl1, Klf4, Gja1, Tapbp, Map1a, Ptx3, Sema3c, Olfm1, Gxylt2, Plxna2, Lgals3, Ngef, Ripk3,
Abl2, Slit2, Emp3, Ttyh2, Rbpj-ps3, Rarg, Pde8a, Serpinf1, Vcan, Adh7, Sema7a, Ctdsp2, Meis2, Wnt10a, Pcdhga4, Pde3b, Gns, Cytip, Lhx8, Ptpn13, St3gal1, Lepr, Peli2, Ak1, Cd82

Gene set: Molecule Nucleotide Vulnerability Sirt3 GSE109279 1
Study: GSE109279
